Gene set: CRCGN015_MCF10A_48H:G02
Species: Homo sapiens
Database: Harmonizome dataset Carcinogenome Chemical Perturbation Carcinogenicity Signatures
Description: nifedipine 33.66 um perturbation at 48 h in MCF10A (Carcinogenome)
Set type: small molecule perturbation
Association: gene-small molecule perturbation associations by differential expression of gene following small molecule perturbation
Measurement: gene expression by L1000 assay

Increased expression (120):
- MAMLD1 (mastermind like domain containing 1)
- ZNF586 (zinc finger protein 586)
- ASNS (asparagine synthetase (glutamine-hydrolyzing))
- PRKCD (protein kinase C delta)
- MTHFD2 (methylenetetrahydrofolate dehydrogenase (NADP+ dependent) 2, methenyltetrahydrofolate cyclohydrolase)
- MSRA (methionine sulfoxide reductase A)
- IGHMBP2 (immunoglobulin mu DNA binding protein 2)
- PSMB10 (proteasome 20S subunit beta 10)
- PSAT1 (phosphoserine aminotransferase 1)
- ZFAND1 (zinc finger AN1-type containing 1)
- CIRBP (cold inducible RNA binding protein)
- PCK2 (phosphoenolpyruvate carboxykinase 2, mitochondrial)
- PDLIM1 (PDZ and LIM domain 1)
- SMARCD3 (SWI/SNF related BAF chromatin remodeling complex subunit D3)
- ACO1 (aconitase 1)
- CHAC1 (ChaC glutathione specific gamma-glutamylcyclotransferase 1)
- SEMA6D (semaphorin 6D)
- PHGDH (phosphoglycerate dehydrogenase)
- EIF2D (eukaryotic translation initiation factor 2D)
- PYROXD1 (pyridine nucleotide-disulphide oxidoreductase domain 1)
- MUTYH (mutY DNA glycosylase)
- CDPF1 (cysteine rich DPF motif domain containing 1)
- IL2RA (interleukin 2 receptor subunit alpha)
- MTM1 (myotubularin 1)
- MTMR11 (myotubularin related protein 11)
- COL13A1 (collagen type XIII alpha 1 chain)
- SHMT2 (serine hydroxymethyltransferase 2)
- ADA2 (adenosine deaminase 2)
- CD83 (CD83 molecule)
- PLP2 (proteolipid protein 2)
- SLC7A5 (solute carrier family 7 member 5)
- HERPUD1 (homocysteine inducible ER protein with ubiquitin like domain 1)
- IL1RAPL1 (interleukin 1 receptor accessory protein like 1)
- HAX1 (HCLS1 associated protein X-1)
- MARS1 (methionyl-tRNA synthetase 1)
- CSAD (cysteine sulfinic acid decarboxylase)
- AKR7A3 (aldo-keto reductase family 7 member A3)
- PMAIP1 (phorbol-12-myristate-13-acetate-induced protein 1)
- G0S2 (G0/G1 switch 2)
- KLHL12 (kelch like family member 12)
- KCTD14 (potassium channel tetramerization domain containing 14)
- CACNA2D3 (calcium voltage-gated channel auxiliary subunit alpha2delta 3)
- NR4A2 (nuclear receptor subfamily 4 group A member 2)
- GALT (galactose-1-phosphate uridylyltransferase)
- ATF4 (activating transcription factor 4)
- CEBPG (CCAAT enhancer binding protein gamma)
- RBM4B (RNA binding motif protein 4B)
- RNF139 (ring finger protein 139)
- CCS (copper chaperone for superoxide dismutase)
- PBLD (phenazine biosynthesis like protein domain containing)
- PAIP2B (poly(A) binding protein interacting protein 2B)
- TYW2 (tRNA wybutosine-synthesizing protein 2)
- IL6 (interleukin 6)
- ZNF75D (zinc finger protein 75D)
- STX11 (syntaxin 11)
- FZD1 (frizzled class receptor 1)
- MYBL1 (MYB proto-oncogene like 1)
- WARS1 (tryptophanyl-tRNA synthetase 1)
- OCA2 (OCA2 melanosomal transmembrane protein)
- TMEM254 (transmembrane protein 254)
- DOK5 (docking protein 5)
- RFPL2 (ret finger protein like 2)
- SLC27A6 (solute carrier family 27 member 6)
- RNF170 (ring finger protein 170)
- PARP3 (poly(ADP-ribose) polymerase family member 3)
- ATG101 (autophagy related 101)
- CTNND2 (catenin delta 2)
- ZNF532 (zinc finger protein 532)
- CCDC86 (coiled-coil domain containing 86)
- MID2 (midline 2)
- CD177 (CD177 molecule)
- PLA2G6 (phospholipase A2 group VI)
- RPL10A (ribosomal protein L10a)
- SARS1 (seryl-tRNA synthetase 1)
- SLC3A2 (solute carrier family 3 member 2)
- PPIF (peptidylprolyl isomerase F)
- RFPL3 (ret finger protein like 3)
- GAS6 (growth arrest specific 6)
- ARMC1 (armadillo repeat containing 1)
- IL10RA (interleukin 10 receptor subunit alpha)
- GPM6B (glycoprotein M6B)
- FOXF2 (forkhead box F2)
- KRCC1 (lysine rich coiled-coil 1)
- R3HDM2 (R3H domain containing 2)
- SMPD3 (sphingomyelin phosphodiesterase 3)
- OLFM4 (olfactomedin 4)
- ATP2B1 (ATPase plasma membrane Ca2+ transporting 1)
- NGF (nerve growth factor)
- CAPRIN2 (caprin family member 2)
- HBEGF (heparin binding EGF like growth factor)
- BACE1 (beta-secretase 1)
- C2CD5 (C2 calcium dependent domain containing 5)
- ERLIN2 (ER lipid raft associated 2)
- PKP1 (plakophilin 1)
- FGF13 (fibroblast growth factor 13)
- PPFIBP2 (PPFIB scaffold protein 2)
- NEO1 (neogenin 1)
- LOC102724560 (cystathionine beta-synthase like)
- HAT1 (histone acetyltransferase 1)
- S100A12 (S100 calcium binding protein A12)
- GPRIN2 (G protein regulated inducer of neurite outgrowth 2)
- ZSCAN26 (zinc finger and SCAN domain containing 26)
- AOC1 (amine oxidase copper containing 1)
- SYNGR1 (synaptogyrin 1)
- ADD2 (adducin 2)
- WFDC1 (WAP four-disulfide core domain 1)
- HLA-DOB (major histocompatibility complex, class II, DO beta)
- SNAI2 (snail family transcriptional repressor 2)
- SLC2A11 (solute carrier family 2 member 11)
- TTC31 (tetratricopeptide repeat domain 31)
- ADAMTS9 (ADAM metallopeptidase with thrombospondin type 1 motif 9)
- CELSR2 (cadherin EGF LAG seven-pass G-type receptor 2)
- ACTR3B (actin related protein 3B)
- AIFM1 (apoptosis inducing factor mitochondria associated 1)
- CRADD (CARD and death domain containing adaptor protein)
- AKR7A2 (aldo-keto reductase family 7 member A2)
- PDZRN4 (PDZ domain containing ring finger 4)
- MAGED2 (MAGE family member D2)
- ENAH (ENAH actin regulator)
- ARL2BP (ARF like GTPase 2 binding protein)

Decreased expression (109):
MSMO1, PPP2R5E, CD58, RPA3, NUSAP1, CAB39, HEATR1, NAT10, ATP6V1D, SYNJ2BP, EIF2B2, VIM, HMMR, CDC20, DLGAP5, INSIG1, BARD1, EIF2S1, TOP2A, CKS2, DAAM1, CCNB2, MCM6, GNA12, GPSM2,
MGP, CGB8, TSPAN4, MAP1S, DMAC2L, TTK, KIF20A, LDHA, SNW1, GPHN, CDKN3, VOPP1, KIAA0586, CTR9, NECTIN2, LIMS1, AMACR, PROCR, ZBTB16, TOMM40, MTHFD1, PLK1, MCM9, CKAP5, CCND3,
MCAT, EIF3B, KIF18A, RMI1, TPX2, ZNF226, NFKBIA, ERCC2, ADA, TUBA3C, ERH, ASPM, ERCC6L, TTC1, ZNF143, KIF4A, CTNNAL1, MACF1, APIP, FADS2, MARK4, OGDH, CACNB2, HJURP, SAP30L,
THBS4, S100A3, LZTFL1, NRN1, PSMD1, CDK1, ARMC7, PTPN13, ADGRF5, STMN1, ZNF12, ENG, PDPN, CCNA2, TFB1M, ARHGDIB, CTNND1, INTS15, DEPDC1, ZNF410, RAP2A, TEX10, ATP6V0E1, LMO2, HMGCS1,
RRM2, CDH5, MICALL2, MAN2B2, MRPL17, ZNF83, ADIPOR2, HOXA7, ASTE1
